Set: Genes Changed In Brain Vs Spinal Cord Derived OPCs From P7 Mice PMID30078729
Species: Mus musculus
Database: Enrichr library HDSigDB Mouse 2021
Study: PMID:30078729
Set type: gene signatures collected for Huntington's disease research
Resource: https://www.hdinhd.org/

Genes (1266):
Tmem196, Rhoj, Slc13a3, Slc6a12, Vamp5, Alas1, Rgl3, Slc22a6, C2, Grap, Ipcef1, Col7a1, Angpt4, Plk3, Tmem204, Taldo1, Fezf2, Golga7b, Mag, Tmem37, Rtn4rl1, Ccnd2, Pf4, Ccnyl1, Mvd,
Snx15, Gprc5c, C4b, Rasal1, Smurf1, Cacng2, Tmem268, Lbx1, Slc6a2, Jph2, Itih2, Dpyd, Rftn1, Fnta, Sstr2, Kcnk10, Stab1, Hrh3, Omp, Myl6b, Dlk1, Klhdc7a, Spaca1, Rgs5, Lamc3,
Fam43a, Kcnh7, Hoxc8, Ripply2, Tmem182, Col8a1, Ifit1bl1, Depdc1b, Panx2, Ptpn20, Sirt2, Myh7b, Necab1, Gcgr, Ampd3, Ripor3, Ebf1, Pim3, Trim36, Tubb2a, Lmo2, Entpd5, Gja1, Egr3, Perp,
Wnt5a, Rgs3, Pantr1, Lhx4, Ggct, Grm3, Ano1, Bdkrb1, Eno4, Myo10, Micall1, P2rx6, Dapp1, Ubl4b, Plekhh1, Tnfaip8, C1qc, Ppp1r16b, Sytl2, Fkbp9, Ctsh, Ston2, Ikzf1, Endod1, Adamts18,
Ntsr1, Prdm8, Itih5, Vwc2l, Reep5, Apobec1, Cd82, Itgb4, Mpzl2, Atp13a4, Lmbr1, Pgm5, Alx3, Dpep1, Gcnt4, Aspa, Emcn, Cxcl12, Mir340, Ell2, Card19, Trim63, Ablim1, Stum, Irak3,
Mx2, Sp7, Six3, Srpx2, Ston1, Rgs6, Relt, Oprm1, Myrip, S1pr5, Arhgdib, Mir483, Daam2, Tmbim1, Ryr1, Sec16b, Ppp2r2c, Ermn, Gpat3, Esrp1, Rab37, Tnfrsf11a, Sema4d, Coro2b, Hsd17b7,
Parp3, Prom1, Gas7, Col14a1, Hs3st4, Tmtc1, Map1a, Map7, Pla2g4a, Ramp1, Asb4, Egr2, Hoxa5, Opalin, Smim1, Tvp23a, Isyna1, Calhm5, Clstn1, Rhbdl2, Ky, Dok7, Ccn4, Hoxa7, Gask1a,
Gpr158, Tunar, Slc6a17, Mrc1, Ptger2, Lpar1, Sack1f, B3galt5, Sorbs3, Tmem200c, Robo3, Ugdh, Slc27a1, Hoxd1, Nid2, Nr4a2, Cldn10, Nkx2-1, Fgfr2, Tfeb, Paqr8, Cx3cr1, Anxa3, Il1rapl2, Clmp,
Apln, Nfam1, Bmp6, Kcnj6, Sh3tc1, S1pr1, Afap1l1, Tppp, Igfbp7, Colec11, Cdh19, Met, Litaf, Tll2, Nox4, S100a2, Camk2a, Vstm2l, Aldh1a2, Insyn2a, Tgm2, Adcy8, Fam180a, Il13ra2, Hapln1,
Srrm4, Dnai2, Ch25h, Ptprc, C1ql2, Ccn3, Prdm6, Fntb, Camkv, Hoxb5, Gsg1l, Pou3f3, Anpep, Stard8, Smad6, Myrf, Slc5a11, Rtn4r, Col2a1, Alx1, Ubl3, Rtkn, Irx1, Elovl7, Efna5,
Lnx1, Pex5l, Mst1r, Prob1, Gsx2, Smad7, Plaur, Nrgn, Acsl3, Bco2, Pik3cg, Men1, Gjb1, Rnf180, Trpm6, Parvb, Kndc1, Atp2b3, Slco1c1, Btbd16, Lmx1a, Cxxc1, En2, Zcchc12, Adamts3,
Angptl2, Scube3, Plag1, Ntn5, Ddc, Sidt1, Rffl, Nod2, Plaat3, Ubap1l, Tbx18, Glce, Hrc, C1qa, Syt2, Clvs2, Epha1, Dip2a, Slc35d3, Tspan2, Igfbp2, Fmo1, Bdh2, Npas2, Doc2b,
Sh2d3c, Tmem125, Mims2, Agbl1, Casr, Il5, Vax1, Unc5d, Mgat4c, Itga2b, Smco3, Kif21a, Csrnp1, Flvcr2, Gpnmb, Shank1, Ctss, Lypd6, Tuba1b, Fam107b, Ptgs1, Tmprss7, Lratd1, Hspb8, Stxbp6,
Hhip, Esr1, Acss3, Filip1, Slc25a45, Nell1, Wnt3, Erbb3, Epb41l4a, Dmrtb1, Tjp3, Osmr, Slc48a1, Nr2e1, Ppp1r17, Vgf, Ankrd45, Nwd1, Otud7b, Tnni1, Frmd7, Scn11a, Myof, Slc67a1, Bcar1,
Adamts4, Slc5a5, Slc16a12, Tle2, Plscr4, Ccl11, Glra1, Hoxb3, Grin2b, Slc45a3, Ptprb, Nkain2, Moxd1, Crabp2, Tbr1, Xpnpep2, Fgl2, Cckar, Sorl1, Musk, Shisa3, Itga11, Card6, Abcc6, Cited4,
Arhgap30, Hapln2, Rhou, Ifnar1, P2ry13, Adamts19, Npy, Slc12a2, Bfsp2, Clu, Hoxc5, Rinl, Ldlr, Dnah10, Coch, Fa2h, B3gnt6, Faim2, Trim59, Rtl9, Slc4a2, Ninj1, Cdc42ep2, Shisa2, Cdkn2a,
Wdfy4, Mmp14, Hoxc12, Lrrk1, Scn3b, Arhgap22, Mc5r, Plce1, Piga, Eya1, Synpo, Tesl2, Cldn11, Ackr2, Runx2, Hoxa3, Lbh, Klhl4, Fam222a, Plch2, Cpox, Dab2, Adra2a, Arid3b, Myo18b,
Eva1a, Galnt12, Pkdrej, Frrs1, Tfap2b, Igf2, Optc, Emid1, Xrcc3, Rpgrip1, Aqp1, Foxf2, Zic2, Crtac1, Ogn, Dct, Slc22a8, Cfhr1, Col27a1, Lsp1, Mef2c, Satb2, Kcnh1, Hoxc11, Acss2,
Fgfr3, Tmem141, Tmem117, Plxnb1, Kcnh3, Ly86, Rhpn2, Aspg, Ly6g6f, Chrm3, Gdf10, Pax3, Hacd4, Stat6, Marchf8, S100a3, Draxin, Nrsn1, Cemip2, Glis1, Spmip7, Ndrg1, Emx2, Ccp110, Ccdc177,
Npm3, Slc1a5, Gss, Neurod6, Chst8, Gdf5, Myo1e, Lama1, Il22, Npy1r, Mcam, Slc39a8, Pard6b, Tcfl5, L3mbtl4, Hcls1, Tle6, Angptl4, Dhcr24, Phldb2, Plekhb1, Slc9b2, Sphkap, Spata25, Trpc4,
Jph1, Nefh, Tmem179, Elovl1, Fgf5, Npr3, Kbtbd13, Hoxc10, Pear1, Calb1, Dock2, Omd, Kcnk6, Myo16, Hoxd11, Eml1, Sycp2, St8sia2, Fzd6, Elapor1, Itgad, Arhgef37, Pdyn, Nipa1, Hspa1a,
Hoxd4, Paqr6, Ralgds, Pdgfrb, Cfap54, Rasl11a, Sft2d3, Sox9, Cfap52, Mybpc1, Trnp1, Htr3a, Slc17a7, Gamt, Deptor, Alx4, Mfap5, Alox5ap, Pax2, C1qb, Pgm2l1, Wnt4, Mog, Sox1, A2m,
Adora2b, Prickle1, Mir138-1, Vstm4, Pitpnm3, Pcsk5, Efcab6, Nwd2, Htr1f, Cldn14, Inpp4b, Map3k9, Il34, Plcg2, Plpp2, Hoxd9, Tmem98, Lzts1, C1qtnf9, Tubb3, Fignl2, Igsf11, Ezr, Bace1, Eva1c,
Arhgef19, Six2, Sult1a1, Il12rb1, Dclk1, P2ry12, Mlip, Itga1, Nedd9, Dnah8, Ppp1r14a, Tex52, Fam181a, Rlbp1, Nhlh2, Ptk2b, Sptbn5, Chst7, Dlgap2, Cyp1b1, Ranbp3l, Mpped1, Ctsc, Anxa4, Slc18a2,
Bace2, Cryab, Pfpl, Rab26, Ly6g6d, Tbcel, Secisbp2l, Nkx6-1, Grp, Cdh8, Arhgef10, Shox2, Foxb1, Hoxd8, Adgre5, Stxbp2, Lrrc32, Asgr1, Tsga13, Ddr2, Dmrta2, Vcam1, Sv2b, Podxl, Syt1,
Csf1r, Slc14a1, Zdhhc9, Sfrp4, Slc16a4, Ccdc13, Ccbe1, Neurod2, Atp8b1, Rin3, Lmntd1, Osr2, Arc, Flt3, Mbl2, Insrr, Fah, Bdnf, Crb2, Hoxa10, Tyro3, Plekha1, Plekhg1, Epha6, Klhl2,
Dnajb2, Thy1, Nckap1l, Zc3hav1, Kcnip4, Pdlim2, Tshr, Hoxb9, Rgs4, Fat4, Adamtsl3, Pirt, Gjb6, Rab44, Rab7b, Snai2, Kremen1, Gpr37, Cyth4, Npsr1, Plppr5, Lpar4, Mapk4, Hotair, Adra1b,
C3ar1, Ppara, Nphs2, Qprt, Mical2, Dnah2, Vim, Tmc6, Gltp, Abca4, Gxylt2, Rab33a, Kcnj2, Kif6, Dmrt3, Itgb3, Clmn, Ace, Nrn1, Pi15, Phkg1, Hoxc9, Rras2, Fgd3, Nipal4,
Slc24a2, Dmgdh, Aifm3, Laptm5, Sel1l3, Hoxa6, Mlkl, Marchf1, Prdm13, Cpz, Fhl3, Abca2, Hspa12a, Edn3, Cpt1a, Gda, Tppp3, Hcar1, Igfbpl1, Otx1, Tbxas1, Ighm, Hoxa2, Ptgdr, Adgb,
Tm4sf1, Bsg, Cdh7, Ablim2, Cldn1, Dio2, Pltp, Hoxc13, Pld4, Vgll3, Sema6a, Colec12, Adap1, Cyp26b1, Pmel, Thsd4, Coxfa4l2, Tyrobp, Retreg1, Mtus1, Epas1, Sp9, Adrb2, Ark2c, Ccdc85a,
Cldn19, Cnpy1, Spef2, Jakmip3, Shank2, Tmem88, Gpc5, St6galnac5, Enc1, Nod1, Pik3ap1, Piezo2, Hoxc4, Gpr34, Tbx15, Sema3e, Tfap2a, Aldh1a7, Actn2, Nfasc, Kcnk3, Adcy7, Prkcz, Txlnb, Arid4a,
Cilp, Diras2, Slc6a7, Cdkn1c, Elavl3, Mlc1, Parp14, St3gal1, Josd2, Coro2a, Slc24a4, Eya4, Gpr26, Pla2g3, Smtnl2, Ccdc187, Hopx, Ackr3, Fstl5, Kcne4, Adcyap1, Zic5, Sncaip, Dlx2, Kcnip2,
Lrch4, Neurod1, Pdgfb, Ttyh2, Neurod4, Hmgcs1, Foxd1, Tspo, Cpne5, Lepr, Hoxa13, Dixdc1, Rap1a, Lix1, Ptpn14, Tspan9, Ncf1, Rorb, Pcyt2, Lancl3, Celsr1, Gsto1, Rxfp1, Vsir, Lrrc38,
Igf2bp3, Msx1, Galnt6, Afg1l, Cubn, Tac1, Tspan15, Phex, Csdc2, Icam5, Meis2, Atp1b1, Fgd2, Ddit4l, Aox1, Epyc, Itgb5, Capn6, Nyap2, Dlx6, Maf, Shisal2b, Ndnf, Acot12, Ano2,
Pi16, Cpne4, Exoc3l4, Cnksr3, Shisa4, Lmna, P2ry1, Col19a1, Slc16a11, Hmgcr, Mapk3, Tenm3, Fam107a, Fcgrt, Ssc5d, Evi2a, Kcnc4, Sh3tc2, Lin28b, Ypel2, Trank1, Htra1, Mir338, Sec14l1, Tnfrsf19,
Tgfbi, Plcd3, Susd5, Cpne6, Arhgef5, Rap1gap2, Crym, Adcy1, Abca1, Tfr2, Unc13c, Vsnl1, Helt, Cdk18, Pde3a, Slc22a2, Grm2, Plscr1, Trim13, Map6d1, Acot7, Dync1i1, Mobp, Tmprss3, Carhsp1,
C1qtnf1, Angpt2, Nfe2l3, Phlda3, Adam5, Hoxb2, Hoxa1, Cd33, Acsl1, Fibin, Sparcl1, Pla2g4e, Amot, Fkbp1b, Gdnf, Pacs2, Slc6a19, Kcng1, B3gnt9, Glra3, Mapk8ip1, Adap2, Slc1a3, Fzd5, Lpp,
Etnk2, Folh1, Rab3il1, Hotairm1, Oser1, Myo1f, Grm1, Acsbg1, Lgi3, Slitrk2, Fmo4, Hebp1, Palmd, Spo11, Hs3st1, Arhgap23, Lsr, Ephb1, Nptx1, Cntn1, Rbms3, Rab20, Hmgcs2, Sgk2, Fnbp1,
Cck, Cnp, Gadd45g, Ddn, Sycp2l, Prelp, Col9a1, Col4a1, Vav1, Gbx1, Grb14, Filip1l, Npas1, Aplp1, Zfhx4, Pou4f1, Cd53, Zic4, Bmf, Dubr, Rasgrp1, Serpinf1, Hoxb6, Extl1, Lhx2,
Acy3, Trim66, Lmod1, Emx1, Gipc1, Spock1, Barx2, Shb, Rhog, Ebf2, Cmtm5, Dchs2, Wfikkn2, Mapk12, Misp3, Ednrb, Fam163b, Plxdc1, Ctnna3, Stac2, Ano5, Arhgap25, Mal, Syndig1, Parm1,
Cntnap4, Ebf3, Septin4, F13a1, Gpr12, Frk, Bnc2, Hoxb7, Rag1, Nptx2, Tmeff2, C1qtnf3, Asphd1, Tpd52, Grin2c, Hs3st2, Ryr2, Scube2, Prima1, Egfr, Hoxb13, Adra1d, Ebp, Dnah11, C1qtnf7,
Irx2, Ippk, Kcnk5, Lgr5, Agpat4, Wdr86, Ggt5, Fmod, Rreb1, Srgn, Plp1, Phyhip, Dpt, Kcnn4, Ddr1, Slc13a4, Tprn, Sphk1, Apod, Ramp3, Ackr5, Ehhadh, Hacd2, Col4a2, Slc26a7,
Hoxd10, Tacr3, Unc5b, Irs4, Acaa2, Emx2os, St18, Clvs1, Pdk2, Rcan2, Arx, Pappa, Galnt9, Grhl1, Nkx6-2, Rnf122, Frmd4b, Tmem63a, Hoxc6, Aldh1a3, Lck, Lpo, Slit1, Tmem151a, Myo5c,
Gpr88, Enpep, Fhdc1, Edar, Serpind1, Onecut2, Synj2, Heyl, Bmp15, Itpka, Prr18, Gucy2e, Proser2, Mc4r, Prrx2, Syndig1l, Map3k8, Cyb561, Celf2, Mrgprf, Gucy1b2, Dlx1, Cyp27a1, Cramp1, Angptl1,
Idi1-ps1, Sypl2, Aldh3b1, Gjb2, Prr5l, Nanos1, C1qtnf4, Sv2a, Itih3, Bst2, Col13a1, Emp3, Il17ra, Ncs1, Grin2a, Dnah17, Irx3, Nrip3, Corin, Ado, Plxnd1, Myo1d, Gli3, Rgs16, Pkd2l1,
Cntnap3, Ptprn, Lhx6, Macrod1, Pcp4, Slc47a1, Hoxa4, Hoxd3, Zbtb7b, Hmga2, Wnt9a, Ptgds, Myo5b, Aatk, Igf2bp2, Cdhr2, Marchf4, Gsn, Fam89a, Fbxo32, Hoxb8, Fstl4, Fxyd5, Gjc2, Cd200r3,
Slc6a13, Aacs, Cfhr4, Pak6, Scel, Foxg1, Erich2, Smoc2, Heph, Slc25a34, Cmbl, Crhbp, Lypd6b, Ptgfrn, Trip10, St8sia6, Pdlim3, Rerg, Gad2, Insc, Prex2, Ncbp2, Iqcj, Hpgds, Vtn,
Ccn2, Ldlrap1, Tenm4, Plau, Chodl, Csrp1, Islr2, Cped1, Tiam2, Insm1, Tbx2, Carns1, Skap2, Inf2, Mal2, Depdc7, Pyroxd2, Pla2g5, Tnfaip2, Fat2, Arhgap45, Npbwr1, Slc35g2, Klk1b3, Ggn,
Foxq1, Gria2, Sgms2, Kcnj16, Foxc1, Wif1, Gpr62, Rbks, Bgn, Ostf1, Il23a, Nkain3, Kcnk13, Irx5, Clic4, Clrn1, Tfcp2l1, Igsf3, Hoxb4, Mob3b, Rasgrf1, Syt4, Lox, Plekhg3, Bmp3,
Tmprss5, Gpr149, Sod3, Cpm, Bche, Syt5, Chst5, Inpp5d, Syngr2, Enpp4, Pde5a, Gabra5, Dact2, Efnb3, Cacna2d1, Sv2c, Padi2, Chl1, Il13ra1, Aldh1l1, Stmn2, Adam19, Gpr176, Alox5, Itga9,
Cntn5, Cep295nl, Dpp4, Capn5, Adgre1, Arpc1b, Grhl3, Mpz, Cers2, Spata13, Fgf7, Strn, Llgl1, Eng, Sp8, Nxph3
